# 15-delta prostaglandin J2-1656

Organism: Homo sapiens
Source: Harmonizome dataset CMAP Signatures of Differentially Expressed Genes for Small Molecules
Set type: small molecule perturbation
Association: gene-small molecule associations by differential expression of gene following small molecule perturbation
Measurement: gene expression by microarray

Increased expression (100):
ULBP2, CYP4F11, UNKL, SERPINH1, UBB, ABHD3, APOBEC3A, DDIT4, MLLT11, ME1, BAX, MAP1B, ETS2, VEGFA, AP1S1, ADPRM, AKR1C3, DIP2C, GPX3, PCYT1A, SLC48A1, PMAIP1, CHAC1, LINC03124, ERMAP,
RIT1, NAP1L2, TUBA4A, GRB10, SQSTM1, ABHD4, AKR1C1, AKR1C2, CSRP2, NDRG1, AKR1B10, SH3BGR, ANKRD11, DDIT3, F3, JUN, PELO, HLA-G, TES, GCLC, P4HA2, INHBE, TRIB3, STYK1, FYN,
FOSL1, HSPA4L, CDKN1A, TXNRD1, ZNF329, LARP6, BIN1, PIM1, OSGIN1, ZNF365, HSPA6, PIP5K1A, MAFG, SLC1A4, ARHGAP45, DNAJB4, PPP3R1, RGCC, EML2, HSPA1L, GCLM, VLDLR, GADD45A, DUSP1, HIRA,
CREM, DNAJB1, FAS, MAFF, RPL7, ASF1A, IFRD1, ADM, ATF3, SLC7A11, LDLR, TNFRSF10B, ZNF227, MIR22HG, HSPH1, PPP1R15A, LGALS8, HMOX1, TNFSF9, ASNS, CBR3, HSPA1A, ZNF350, CTH, HOMER3

Decreased expression (99):
PKIA, AKAP12, CBFA2T3, MEIS1, RABL6, UNC119, PTK6, FAM30A, CXCL12, CLDN9, C6orf47, TRPS1, H2AJ, E2F1, PDZK1, XYLT2, MAGEF1, BCL2L2, SLC2A10, DKK1, PARD6A, GHR, KIF18A, MOGS, LRFN4,
POLE2, NR2F2, PRKCD, LRRC20, H2AC14, ZXDC, FBXO5, RHOBTB1, METTL8, POLD1, BCL11B, HILPDA, ANKRD36B, NDE1, ZNF816, EFNA1, SETD6, USP18, ACKR3, FAM111A, HSD17B8, OSGEPL1, FAAP24, P2RY2, ZNF672,
KIF23, GTF2I, PAQR6, PRR15L, EVL, PTPN18, ELOVL4, C11orf68, AURKB, RECQL4, CYP26A1, SYTL2, PAQR4, SALL2, RGS16, CDC20, GALE, TGFB3, E2F8, NPY1R, BRINP3, SLC5A6, CCNO, ARMC6, BCOR,
TMA16, SHPK, MYBL1, CTDSP1, TCEAL1, RAB5B, PSRC1, ZNF205, SLC6A14, RIPPLY3, SPC25, PTPRU, ZNF250, TRIM45, INF2, KCNN4, DHRS11, FKBP10, RAPGEFL1, GJA1, BAMBI, DTL, MRM1, NUP62CL
